HMGA2_KO_GDS5048_26_mouse_embryonic lung
Mus musculus (genes given as human orthologs), Harmonizome dataset GEO Signatures of Differentially Expressed Genes for Gene Perturbations

Study: GDS5048
Link: http://www.ncbi.nlm.nih.gov/geo/query/acc.cgi?acc=GDS5048
Set type: gene perturbation
Association: gene-gene associations by differential expression of gene A following perturbation of gene B
Measurement: gene expression by microarray

Increased expression (186):
SALL3, CRYGD, CACNA2D2, ANKRD1, SIGLEC8, LRP1, ZNF595, TBL2, FGD2, ARCN1, CLIP2, LIN7A, NMNAT1, MUCL3, MBNL2, CYTL1, ARF4, R3HDM4, DIPK1B, PCGF1, ARL2BP, BARHL2, CRYGA, GDI2, HELLS,
CD96, BCAP29, FIGNL1, SSR3, LPAR6, IBSP, ERBB4, CCKBR, PTN, DSG3, NUTM1, SLC26A7, FBN2, SURF4, MRPS28, PRDM4, FAM171A1, NBEAL1, FARP1, TUBE1, ZDBF2, PNPLA6, GPBAR1, DET1, LMAN1,
COLEC11, NOBOX, ITGB8, CFI, GIT1, PNRC2, AIFM2, CLDN11, ARHGEF5, CNIH2, NOS1, LIN28A, IGFBP2, VCAN, MANEAL, FMOD, KHK, DAPL1, CDH3, VPS13A, RPUSD4, KNTC1, WIF1, HLA-DRA, ADAMTS18,
JPH2, PBX4, ABLIM2, LRP6, ARMCX3, EMC1, ALDH1A3, ZCCHC24, RIMKLB, PCSK6, TTLL11, F5, NET1, ZNF8, CNKSR2, BANF2, FOXI2, MLXIP, NFU1, HUNK, NTM, HOXD3, FAR2, GTPBP3, ELOF1,
EXO1, SYT16, HPSE, MYOM1, TTC39C, TTK, ACAT1, LTB, DIO2, RPH3A, BPHL, ZBTB17, AKR1C3, OR6K6, DOCK6, FSTL4, SLC12A2, DNAJA3, RXFP1, CSNK1G2, IRF1, UCHL1, CLU, KLRD1, NDUFAF1,
MARCHF9, SHCBP1, ZNF639, SCARA3, SEC13, R3HDM2, MKRN2, TICRR, API5, TMEM54, DCN, GPD2, RPL5, KCND3, MYPOP, CRP, DTL, CLDN6, CENPP, FBXO48, CHRM2, TBK1, NT5C1A, ZCRB1, DISC1,
SMIM2, FAM135B, HBG2, POPDC1, CCL11, FLRT2, HCN4, ACTB, GAK, ANGPTL1, SERPINB1, CDK5, WDR17, CC2D1A, FBXW11, ESCO2, GXYLT2, BBS2, IL5RA, PPDPF, LUM, PAN3, EIF4B, SORBS2, MED26,
EXD2, TMEM215, SPTSSB, FGF8, TBX2, SLCO1A2, PPP6C, KRT4, PSMB3, ANKS1B, CENPF

Decreased expression (278):
FABP12, LIPG, KCNRG, MSLN, CNN3, NPR3, SUSD2, RTP4, CLEC6A, HLA-E, RBPJ, CCDC3, ZC3H7A, BCL3, PGLYRP1, TMEM169, PILRA, CD36, SPATA6, GAPDH, ZFR, GABRP, PUS7L, SH3RF2, CLK2,
TVP23B, MS4A6A, SLC4A5, UBE2D3, CSNK1E, CLEC3B, PON3, UBR7, PALM2AKAP2, TOR3A, LCN2, TF, ITGB6, VNN1, STEAP4, SEMA7A, BAG4, RNF39, EPPK1, TFCP2L1, SH2D1B, IFIT1B, CA8, SCNN1A, MESD,
MED22, PRDM1, B4GALT5, SEC14L3, SRPRA, TSPAN2, MRM3, TGM6, QPCT, ANAPC11, LILRB3, NCAN, ZBTB8B, NLRX1, FGF10, CYP4F2, RTKN2, C3, UBC, CYBB, HSPA4L, OLIG2, CCRL2, NDUFV1, SAA2-SAA4,
GDPD2, FBXO28, KCNJ13, CCL3L3, TREM1, WDR74, ZNF791, GPBP1L1, AKAP8L, ARHGEF3, MLPH, BIN2, CSF2, PPME1, PPIL2, CD46, HCK, PARP14, NAALADL2, CCR2, NOS2, FPR1, MAP6, DPPA5, GAL,
PRKAG3, RBM7, LMOD3, ATP6V1C2, PLA2G4C, MIER2, ADCY8, IFI44, F3, FNDC7, CBLIF, MYO18A, NFKBIZ, NAF1, C6, CLEC7A, OR13C3, PON1, CACUL1, ETNK1, CP, TGIF1, TMPRSS3, TFEC, SLC5A1,
GJB6, GBP2, PDXDC1, IFIH1, ABCG1, DAGLA, SCNN1B, OLR1, PIK3AP1, SNTA1, DHX58, SLA, ITGA7, MYBPC1, CRHBP, SLC22A24, SLC26A8, SPON1, USP9Y, MPEG1, TLR8, C5, HPD, CRYZL1, OR10A5,
SPINK5, USP18, SEC11A, ALDH1L1, SNTN, DNAJB5, LGALS3BP, ZBTB24, ABTB1, GABBR1, XAF1, SPOCK2, NCF1, TRAK2, SLC36A2, CD53, ADHFE1, ITGB4, SUB1, NMUR1, CA4, FOXN2, SLC10A6, ADM, ENTREP1,
RSAD2, GBP7, MAEL, NPPC, SEMA5A, BTG4, GRAMD2A, PTCRA, TMEM175, GNMT, SCGB1A1, WNT3A, IFI16, KCNJ15, AQP5, VGLL3, XDH, LAMP3, CCDC85C, RASGRF2, TEKT5, SIGLEC9, QSOX1, EDNRB, GARIN2,
DCTN1, PARD6B, SFTPD, LRRTM2, ENPP2, LYZ, AGT, SCN3B, DMRT3, FAM216B, TRIM44, CPB2, SPHK1, ZNF142, OSMR, SFTPA1, PNLIPRP1, TMEM116, YIF1A, ABR, ACKR2, S100G, IER3, CHI3L1, SCNN1G,
HOXC6, HAND2, CDKN2B, IL18, SCAP, IFT54, IL34, FDXACB1, COP1, ADAMTSL2, CYTIP, IGSF6, ZFP92, RERE, EYA2, ACADL, RRN3, TRIM16, IRF9, CTSS, FABP5, ACE, IK, FBXO11, ENO2,
RRP8, PLET1, VWA5B1, LCP2, AQP1, KCNJ6, HS3ST5, SEC23IP, MLC1, SPIC, PLA2G1B, PAK4, SLFN5, ANXA3, TGM1, TRAF1, TNFRSF4, SCD, IRF7, SLC52A3, GRK4, ALDOC, HP, CD74, POLR2G,
THAP1, ST6GALNAC5, TMEM100
